BRD-K56411643_-666_HEC108_6.0_h_10.0_um
Homo sapiens, Harmonizome dataset LINCS L1000 CMAP Signatures of Differentially Expressed Genes for Small Molecules

Set type: small molecule perturbation
Association: gene-small molecule associations by differential expression of gene following small molecule perturbation
Measurement: gene expression by L1000 assay

Increased expression (45):
1060P11.3 ABLIM1 ADGRL2 AKR1C1 BAG3 BCAT1 BMP7 CADM1 CASP10 CD55 CEACAM5 CHI3L1 DDX21 DNAJB1 DPYD FOLR1 GADD45A GCLC HERPUD1 HMOX1 HSPA6 IFRD1 KLK10 LEF1 LMO3
LYZ MAN2A1 MAP7 MMP10 MZB1 NAMPT NEAT1 NELL2 NIBAN1 PCP4 PELI1 PMAIP1 PTN S100P SERPINA1 SFTPA2 SFTPB SLC6A14 SLC7A11 TXNRD1

Decreased expression (32):
LAMC1, CDC20, FUCA1, FABP4, GNA11, CCNF, ARL6IP1, TNIP1, PEBP1, RPS11, CA12, UBE2S, MAGED1, METRN, H2BC12, ERBB2, ARL6IP5, FSTL1, B3GNT1, ALDH9A1, NISCH, AP2M1, CXCL5, APMAP, NETO2,
PDK4, PLK1, SUV39H1, CLN5, TGM2, VCAM1, BACE2
